Organism: Homo sapiens
Source: ChEA3 benchmark signatures
Content: genes that go down after a single transcription factor is knocked out, knocked down or overexpressed (GEO study)

Genes (66):
- ACTR2 (actin related protein 2)
- CNN3 (calponin 3)
- PERP (p53 apoptosis effector related to PMP22)
- CD24 (CD24 molecule)
- ACLY (ATP citrate lyase)
- RTN4 (reticulon 4)
- VDAC1 (voltage dependent anion channel 1)
- IQGAP1 (IQ motif containing GTPase activating protein 1)
- ATP2A2 (ATPase sarcoplasmic/endoplasmic reticulum Ca2+ transporting 2)
- TAOK1 (TAO kinase 1)
- CD164 (CD164 molecule)
- ECT2 (epithelial cell transforming 2)
- FKBP5 (FKBP prolyl isomerase 5)
- ASPM (assembly factor for spindle microtubules)
- THBS1 (thrombospondin 1)
- CTSB (cathepsin B)
- RAB7A (RAB7A, member RAS oncogene family)
- CDC27 (cell division cycle 27)
- YWHAZ (tyrosine 3-monooxygenase/tryptophan 5-monooxygenase activation protein zeta)
- SEMA3C (semaphorin 3C)
- TMCO1 (transmembrane and coiled-coil domains 1)
- KRT18 (keratin 18)
- PFDN5 (prefoldin subunit 5)
- MGST1 (microsomal glutathione S-transferase 1)
- SERPINA6 (serpin family A member 6)
- MYO1E (myosin IE)
- HMMR (hyaluronan mediated motility receptor)
- COPB1 (coat protein complex I subunit beta 1)
- NUSAP1 (nucleolar and spindle associated protein 1)
- PPP6C (protein phosphatase 6 catalytic subunit)
- ADAM9 (ADAM metallopeptidase domain 9)
- XBP1P1 (X-box binding protein 1 pseudogene 1)
- PTMA (prothymosin alpha)
- SUMF2 (sulfatase modifying factor 2)
- SEPTIN7 (septin 7)
- EIF4EBP2 (eukaryotic translation initiation factor 4E binding protein 2)
- TMED10 (transmembrane p24 trafficking protein 10)
- KIF23 (kinesin family member 23)
- XPOT (exportin for tRNA)
- AGR2 (anterior gradient 2, protein disulphide isomerase family member)
- KRT19 (keratin 19)
- LYPLA1 (lysophospholipase 1)
- TOP2A (DNA topoisomerase II alpha)
- PKM (pyruvate kinase M1/2)
- CMTM6 (CKLF like MARVEL transmembrane domain containing 6)
- PBX1 (PBX homeobox 1)
- PTPN1 (protein tyrosine phosphatase non-receptor type 1)
- CRIM1 (cysteine rich transmembrane BMP regulator 1)
- GNB4 (G protein subunit beta 4)
- MRPL24 (mitochondrial ribosomal protein L24)
- SORL1 (sortilin related receptor 1)
- TMSB4X (thymosin beta 4 X-linked)
- ANLN (anillin, actin binding protein)
- TMEM123 (transmembrane protein 123)
- NME2 (NME/NM23 nucleoside diphosphate kinase 2)
- PGR (progesterone receptor)
- GRB2 (growth factor receptor bound protein 2)
- BZW1 (basic leucine zipper and W2 domains 1)
- TDG (thymine DNA glycosylase)
- NAA50 (N-alpha-acetyltransferase 50, NatE catalytic subunit)
- PIP (prolactin induced protein)
- LDHA (lactate dehydrogenase A)
- HIF1A (hypoxia inducible factor 1 subunit alpha)
- EIF6 (eukaryotic translation initiation factor 6)
- API5 (apoptosis inhibitor 5)
- F11R (F11 receptor)

Experiment: PRRX1 SIRNA T47D HUMAN GSE79586 RNASEQ DOWN
